methamphetamine 10836 mouse GSE30305 sample 2612
Mus musculus, Enrichr library Drug Perturbations from GEO

Study: GSE30305
Set type: genes differentially expressed after treatment with a drug or compound
Resource: http://www.ncbi.nlm.nih.gov/geo/

Up-regulated or higher (253):
Egr4 Catsperz Ppp1r1b Sox8 Cd34 Chpf Gm7609 Gfra2 Bbln Bcl6 Egr2 Or6c1b Sowahb Mas1 Rian 2900027M19Rik Hcrt Sucla2 Rps25 Bst2 Golga7b Xlr4a Or5b99 1700012B09Rik Ly6a
Hspa12b Arhgef39 Vip Tcap Zic3 Vipas39 Kcnab3 Vwf Slc3a2 Cpeb1 Xdh Cbln1 Olfml2b CCL21C Lct mt-Nd1 Prkcd Vxn Adcyap1 Sprtn Ccl21a Ly6c1 Pheta2 Gm9895 St8sia5
Syt13 Ccnd2 Spink8 Anp32a Rhpn2 Gata2 Rab37 Drd1 Csgalnact2 Slc38a5 Or11g1 Sema7a Ch25h Bhlhe40 Tbr1 Lurap1l Ttr Galnt9 Mt2 Tpt1 Ano2 Gpt2 Defb14 Gata4 Nkain4
Calb2 Dkkl1 Npas4 Cpsf2 Ifi27l2a Ncald Slc4a1 Trarg1 Igfbp6 Nr1d1 Per2 Trh Serpina3n Bcar1 Sap30 Il22ra1 Fos Npm3-ps1 Hmgcs2 Pou4f3 Klhl21 Junb Ntn5 Slc17a6 Eif1b
Zbtb7b Wnt9a Pfkfb3 Lcn2 Fam107a Lce3a Foxq1 Prr7 Hapln3 Slc17a7 Dlk1 Mmrn2 Lin37 Sox17 Rasd2 Plk3 Cyp4f15 Arc Fhdc1 Olfm1 Nrn1 Ube2ql1 Ly6g6e Sp8 Nudt1
Slc30a3 Spint5 Gpr153 Nostrin 0610040B10Rik Gal Stac2 Etnppl C130074G19Rik Hspa1a Slc39a1 Sv2b Podxl Myct1 Clcc1 Fezf2 2900060B14Rik Snorc Nod1 Plac8 Ppm1e Cck Tigd2 Pvalb Ciart
Bdp1 Socs1 Pcsk9 Rasl11b Eng Tlr12 Amn Ttc9b Ccdc3 Maf Slitrk4 Tek Irak3 Th Slc36a2 Slc25a4 Neurod2 Pigz Hapln4 Dusp1 Ptpn5 Adgrl1 Plin4 Sall3 Zic1
Zfp759 Acer2 Per1 Tmeff1 Rcor2 Cort 9130024F11Rik Slit1 Clec4d Gbp3 Oasl2 S100a8 Tmem204 Sgk1 H2-M11 Trpm8 Lzts2 Oip5os1 Nppa Stk40 Epop Crhbp Or4l15 Chrd Rhcg
Otx1 Serpina6 Itgal Sp7 Ptgds mt-Nd6 Arl4d Ppm1f Akap8 Prss3 Gfap Slc8a2 Nrarp Omp Ndufc2 Fam171a1 Myl4 Dhrs13 Cdhr1 Cimap1b Gatad2b Prss12 Oxt BC048609 Chmp4b
Lrp1 Or2ag19 Doc2g Slc2a1 Sox18 Pdyn Stk32c Tmco2 Mfsd2a Adgrl4 S100a9 Pcp4 Tnfrsf25 Klf2 Prl Ttc9 Ifitm3 Rem2 Trbv13-2 Dlx6os2 Lingo1 Dbp S100a5 Ccdc70 Barhl2
Ramp2 Sult1a1 Cfap144

Down-regulated or lower (347):
2300009A05Rik 2310010J17Rik 2810029C07Rik 4732423E21Rik 4933411G06Rik Abcd3 Abhd17c Acadsb Adam9 Aebp1 Agpat3 Alas2 Alcam Ankrd17 Ankrd46 Arcn1 Arhgap33 Arl14epl Arnt2 Arpc2 Atp5f1a Atp5f1e Atp6v1c2 Avp B3gat2
BC005537 Bcap31 Bcas2 Bcl11b Bgn Bmal1 C1galt1c1 C1ql2 C330006P03Rik Ca12 Cabp7 Cacybp Calm2 Cd74 Cdc123 Cdkn1c Celsr1 Cetn2 Cfap20 Chat Chmp2a Chmp5 Cited4 Ckmt2 Cldn2
Clic6 Cntnap5b Col1a1 Col8a1 Coq2 Cox11 Cox20 Cox7a2 Cox8b Cpap Cript Crybg3 Cryzl1 Ctnnd2 Cyfip2 Dcaf11 Dcn Ddt Ddx3x Defb11 Dhx16 Dio2 Dnajb9 Drd2 Dynlt3
Dyrk1a Dzank1 Ecel1 Ecrg4 Eef1b2 Eeig2 Efnb2 Ehbp1l1 Eid1 Eif3c Eif3h Eif4e Eif4ebp2 Eno1b Enpp2 Erbin Erdr1x Evl F5 Fgf16 Fh1 Fhit Fmod Folr1 Foxc2
Frmpd1 Gatm Rgs16 Gh Gkn3 Glul Gm14270 Gm38413 Gm4787 Gm4832 Gm5069 Gnl2 Golm2 Gopc Gpr17 Gpr27 Gramd4 H2-Aa H2-Ab1 H2-Eb1 H3f5 Hadhb Hba-a1 Hbb-bs Hbb-bt
Hectd1 Hprt1 Hsdl1 Hsp90aa1 Hspa4 Hspa5 Hspe1 Huwe1 Idh2 Ido1 Ift20 Igf2 Igfbp2 Igfn1 Igsf1 Il22 Impa1 Ist1 Jak1 Jcad Kcna4 Kcna5 Kcne2 Kctd12 Kifbp
Kl Kpna3 Kpnb1 Krt9 Laptm4b Dld Lhfpl5 Lhx8 Lmo1 Lmo7 Lpar1 Lpcat3 Lrrc4c Lrrc59 Lrrn2 Lrrtm3 Map2k1 Mapre3 Marveld1 Mccc1 Meis2 Mfap4 Morf4l1b Morn2 Mrm2
Mrpl13 Mrps15 Msx1 mt-Nd4l Mxi1 Mycl Myh14 Nap1l3 Nap1l5 Ndrg4 Ndufa5 Ndufaf2 Ndufaf5 Ndufb2 Ndufb5 Ndufb9 Necab1 Nlgn1 Noct Nol7 Nr4a2 Nsg2 Ntrk3 Nupr1 Ogn
Olfm3 Or10k2 Or4c11b Otof Otud6b Otx2 P2ry1 Paip2 Pcdhb6 Pcmtd2 Pdcd5 Pde6d Pgrmc1 Phf10 Phf12 Pid1 Pin4 Pisd-ps1 Pla2g7 Plekha3 Pmch Pmpcb Polr1c Rbp4 Polr2g
Pom121 Ppp1cc Pramel39-ps Prmt8 Prpsap2 Psd3 Psmc2 Psmd14 Pstk Ptges3 Ptpn1 Ptpn9 Ptpra R3hdm2 Rack1 Rasgef1a Rasgrp2 Rassf8 Rbm14 Rdh5 Rer1 Rgma Rgs8 Rgs9 Rpe65
Rpl18a Rpl22l1 Rps3 Rps3a1 Rrp1 Rsu1 Rxrg S100a10 S100a13 S100b Samd8 Sap30l Sarnp Sdf2l1 Sdhd Sec11c Selenok Selenop Serping1 Wbp4 Sfr1 Spp1 Shank2 Slain1 Slc10a4
Slc10a4-ps Slc12a5 Slc13a4 Slc16a8 Slc17a1 Slc22a3 Slc23a2 Slc39a10 Slc6a12 Slc6a13 Slirp Snai3 Snx1 Snx3 Sostdc1 Sparcl1 Sprr2a1 Spry2 Sptssa St13 St18 St8sia3 Steap1 Stmn1 Syndig1l
Tanc1 Tbc1d19 Tbc1d8 Me1 Tdg-ps2 Tjp1 Tm7sf3 Tmed10-ps Tmed2 Tmem184c Tmem203 Tmem254 Tomm70a Tppp Trappc2b Trim35 Trim59 Trmt6 Trrap Tsc1 Ttc33 Tuba1a Tuba3b Txndc12 Txndc15
Txnrd1 Tzmp1 Ube2i Uqcc6 Vapa Vat1 Vhl Vps26b Vps4b Vsir Washc5 Wdr73 Wfdc2 Wfs1 Wnt2 Ywhae Zc3h15 Zcchc12 Zfand6 Zfp322a Zfta Zkscan3
